Gene list: Up-regulated Genes In The Heart Of Dox Treated FRDAkd Mice After 4 Wk Rescue Vs WT Mice GSE98790
Species: Mus musculus
Database: Enrichr library HDSigDB Mouse 2021
Study: GSE98790
Set type: gene signatures collected for Huntington's disease research
Resource: https://www.hdinhd.org/

Genes (12):
Angptl2, Arl6, Cd300ld4, Clec4d, Cox6a1, Lgmn, Nme5, Pofut1, Slc11a1, Slc40a1, Timmdc1, Trem2
